Organism: Homo sapiens
Source: Enrichr library LINCS L1000 Chem Pert
Set type: genes differentially expressed after treatment with a drug or compound
Resource: https://clue.io/

Up-regulated or higher (21):
CCDC30 NFKBIB ZNF83 ZNF821 RPL18 IFNA14 TBC1D1 PPFIBP2 NPEPL1 MVB12B BAHCC1 RPA1 NPR1 WASHC3 PPIA IPO9 NQO2 RREB1 IL6ST REEP4 PKLR

Down-regulated or lower (22):
NRF1, GNB1L, ABHD5, CALU, NET1, ASMT, ATXN7L1, TIMELESS, NOTCH1, SPP1, CRHR2, ADRA1A, AIMP2, IFNA2, AKR1C1, ADAMTS7, CBFA2T2, ADAMTS12, GABRP, PLK1, ARID1A, APEH

Set: CPC004 MCF7 6H-amg 9810-10.0
